Organism: Homo sapiens
Source: Enrichr library RNAseq Automatic GEO Signatures Human
Set type: genes differentially expressed between conditions of a GEO RNA-seq study

Up-regulated or higher (250):
SYTL4, ISG20, CTD-2287O16.1, IGLV2-14, IGKC, IGHV3-7, TUBA3E, IGHGP, NBPF14, AC010733.5, CD59, FHDC1, IGKV1-9, IGKV3D-15, P4HB, AFF1, STK40, P4HA2, SLC40A1, RGS2, CDKN2B, STK38L, HLA-DQB1, GPX3, HMCN1,
GGA2, TRAM2, HSP90B1, DISP1, IGHV4-61, IGHG3, FER1L4, BST2, CP, OLFM5P, HRH1, FCN3, PTK2B, NOD1, TENT5A, SLAMF7, SLC39A14, ETV4, RP11-61L23.2, ZNF217, IGHV3-74, KLHL6, UTS2, MAPK4, TWIST2,
STEAP3, ZNF581, SLC4A7, ST3GAL1, APOL2, STK24, MAP3K5, NEU1, IGLV2-8, STON1, TG, RUNX2, TNFRSF18, ST6GALNAC6, PNMT, APOC1, IGKV3-7, SEC24D, ODAM, SLC1A5, IGHM, RAB39A, SLC17A9, AGPAT2, HEBP2,
TENT5C, CLDN12, CHORDC1, RUBCNL, MFHAS1, BTN3A3, TIMP1, NCK1, OSTM1, GNA15, CD163, CD79A, GMNN, OSTC, PDE3B, HDHD3, ADH1B, FERMT3, PDK3, CEBPB, STK17A, ST14, MZB1, SECTM1, SSH1,
FBXO31, TNFSF12-TNFSF13, CPNE1, TRAF7, MS4A6A, SQOR, B4GALT5, IGKV3-20, AC234582.2, RBM6, RASL12, UBQLNL, CHI3L1, CALHM6, JCHAIN, ANXA1, IGHV4-39, CTSZ, LRIF1, MICB, RPS5P2, CTSB, PTGIR, NUDT4, IGHV4-59,
ERN1, TIFA, P2RY8, HSP90AB1, SPAG4, C1R, GAS6, MAOA, PARVG, IGKV3D-11, PGM2L1, PDIA6, ZNF561, SNX10, PARP9, STK36, MROH6, FNDC3B, MMP19, AC002400.1, IGHV3-48, CRELD1, BCL2L11, IFNGR2, TSPAN4,
ETV6, IGLL5, CCT8, MPZL1, HSPB3, MTHFD2, RP11-12A20.4, DERL3, IGKV3-15, SAT1, JADE1, PLEKHN1, IGLV2-23, BMAL1, CNTNAP3P2, NAB2, NFIL3, FAM13A, AKAP13, SIPA1L2, EEF1A1P29, CDKN2A, RASD1, CEBPD, COL8A1,
MYDGF, PGGHG, MYO7A, IGLC1, PPP1R18, IRF7, UGCG, STAT6, RBM47, STIP1, APOL6, PTPN22, SLAMF8, TRIM5, IGLV1-44, ITPRIPL2, DTX3L, CTSC, RND3, IGKV1-39, GNB2, BAG3, IGKV1D-33, MARCHF3, WDR45,
XBP1, TNFRSF1A, SMG1P2, TLE3, IRS2, IGHV4-34, IGKV4-1, NFKB2, IRF4, PLEKHF2, HSPH1, COL1A2, TPD52L1, FCRL5, MERTK, MAFB, LPAR2, ULK1, LMAN2, MAN1A1, ZNF702P, IGHG1, P4HA1, MCL1, ABCC3,
WNT11, CASP1, NADK, IGKV3-11, IGHV3-23, SDC1, IGKV1-5, CTD-3092A11.3, HSPB1, PLOD1, UBE2B, GATA5, SEL1L3, DHRS3, IGKV2D-28, FLOT2, CHPT1, OTUD1, OAZ1, GCNA, RCC1, CD163L1, GALNT10, PLEKHO1, CASZ1

Down-regulated or lower (250):
ABHD6, ADORA1, AGPAT4, AGTPBP1, APBA2, APBB1, ARHGAP33, ARHGEF37, ASCL1, ATP10B, BACE1, BCAN, C10orf90, C21orf91, CA14, CADM4, CAPN3, CCNE2, CDC42EP1, CELSR2, CFAP73, CHRNA4, CLASP2, CLCN4, CLEC9A,
CMTM5, CNMD, CNP, COL16A1, COL4A5, CORO7-PAM16, CPA2, CPPED1, CREB5, CTB-33G10.1, CTNNA3, CUEDC1, CXADR, CYTH1, DACT3, DOCK10, DOHH, DSCAML1, EFS, ELAPOR2, ELOVL1, ELOVL6, EML1, ENPP4, ENPP6,
EPN2, ERLN, ERMP1, FAM107B, FAM124A, FAM13C, FAM171A1, FAM53A, FAR1, FCHO1, FEZ1, FGFR2, FMNL2, FNBP1P1, FOLH1, GAB1, GAL3ST1, GALNT6, GAS7, GATB, GATM, GLDN, GNAI1, GPR37, GPSM2,
GRID1, GRM3, HECW2, HHATL, HIP1R, HOXD1, HPN, HSPA2, IGSF8, INPP1, IPO13, IQCJ-SCHIP1, JADE3, JAKMIP3, JPH1, JPT2, KCNH8, KCNJ10, KEL, KIAA1755, KIF13B, KLHL32, KLHL4, KRT83, LACC1,
LANCL1, LARP6, LDB3, LDLRAD4, LGR5, LHPP, LIPE, LLGL1, LRRC8B, LRRC8D, MAL, MAN2A2, MAP6D1, MAP7D1, MARCKSL1, MBNL2, MEIS1, MGAT5, MICALL1, MIGA1, MINDY1, MKRN3, MOSPD2, MPP2, MTMR7,
MVB12B, MYCN, MYO18A, NACAD, NAPEPLD, NBPF1, NDE1, NEU4, NINJ2, NIPA1, NIPAL4, NKAIN2, NKX2-2, NLGN3, NOS2, NT5DC1, NTM, NUTM2D, OLIG2, OPALIN, OSBPL1A, PACC1, PAPSS1, PAQR4, PCYT1B,
PDE1C, PDE8A, PDGFRA, PDHB, PIEZO2, PIK3C2B, PLAAT3, PLEKHH1, PLPPR1, PLXNB3, PPFIBP2, PPP1R14A, PPP1R16B, PPP2R2C, PPP2R3A, PRDM8, PROX1, PRR18, PRR5L, PRRG1, PSEN1, PTPRK, PXK, PZP2P, RAB6C,
RALGPS1, RAP1GDS1, RHOU, RNASE1, RNF144A, ROGDI, RP11-12J10.3, RP11-15K19.2, RP11-339B21.8, RP11-341D18.5, RP11-432B6.3, RTKN, RUFY2, SAXO5, SCD, SCHIP1, SEC14L5, SECISBP2L, SEMA3C, SEMA4D, SEMA6A, SEPTIN8, SERINC5, SGCD, SGK2,
SH3TC2, SHROOM2, SLAIN1, SLC12A2, SLC22A15, SLC25A13, SLC25A48, SLC31A2, SLC44A1, SLC45A3, SLC6A1, SMIM5, SNX22, SOX8, SPECC1, SRD5A3, STAMBP, STEAP1B, STK39, STRN, STXBP6, SYNDIG1, SYNJ2, SYT9, TARS3,
TBC1D12, TCFL5, TECPR2, TMC7, TMEFF1, TMEM139, TMEM144, TMEM229A, TMEM63A, TMTC2, TNFRSF21, TP53TG5, TPPP, TRIM59, TRIM62, TRPV6, TSPAN15, TTLL11, TUBB4A, UNC5C, VLDLR, VXN, ZNF365, ZNF536, ZSCAN12P1

Gene list: Optic Chiasm Multiple Sclerosis GSE100297 1
Study: GSE100297
